Gene set: CPC006 HCT116 6H-imodium-10.0
Species: Homo sapiens
Database: Enrichr library LINCS L1000 Chem Pert
Set type: genes differentially expressed after treatment with a drug or compound
Resource: https://clue.io/

Up-regulated or higher (144):
- CACTIN (cactin, spliceosome C complex subunit)
- ARPC2 (actin related protein 2/3 complex subunit 2)
- ITGA4 (integrin subunit alpha 4)
- HEY1 (hes related family bHLH transcription factor with YRPW motif 1)
- HFE (homeostatic iron regulator)
- GATA2 (GATA binding protein 2)
- JUN (Jun proto-oncogene, AP-1 transcription factor subunit)
- GABRB3 (gamma-aminobutyric acid type A receptor subunit beta3)
- PGAM1 (phosphoglycerate mutase 1)
- C2orf68 (chromosome 2 open reading frame 68)
- ZXDB (zinc finger X-linked duplicated B)
- FNTB (farnesyltransferase, CAAX box, subunit beta)
- NPRL3 (NPR3 like, GATOR1 complex subunit)
- CCDC59 (coiled-coil domain containing 59)
- BTN3A2 (butyrophilin subfamily 3 member A2)
- AAMDC (adipogenesis associated Mth938 domain containing)
- DUSP11 (dual specificity phosphatase 11)
- CLTA (clathrin light chain A)
- MIR9-1HG (MIR9-1 host gene)
- HDGFL3 (HDGF like 3)
- CRTC1 (CREB regulated transcription coactivator 1)
- FRMPD1 (FERM and PDZ domain containing 1)
- C2orf72 (chromosome 2 open reading frame 72)
- NOTCH1 (notch receptor 1)
- ABI2 (abl interactor 2)
- DSG2 (desmoglein 2)
- HNRNPA3 (heterogeneous nuclear ribonucleoprotein A3)
- PSRC1 (proline and serine rich coiled-coil 1)
- PCDHB17P (protocadherin beta 17 pseudogene)
- ZKSCAN5 (zinc finger with KRAB and SCAN domains 5)
- EFR3B (EFR3 homolog B)
- C2CD5 (C2 calcium dependent domain containing 5)
- PPFIBP1 (PPFIB scaffold protein 1)
- HNF4A (hepatocyte nuclear factor 4 alpha)
- PRCP (prolylcarboxypeptidase)
- CPD (carboxypeptidase D)
- CAST (calpastatin)
- STX1A (syntaxin 1A)
- TCERG1 (transcription elongation regulator 1)
- ARHGEF3 (Rho guanine nucleotide exchange factor 3)
- ALPK1 (alpha kinase 1)
- ARF6 (ARF GTPase 6)
- ERLIN1 (ER lipid raft associated 1)
- CALM1 (calmodulin 1)
- UBE2C (ubiquitin conjugating enzyme E2 C)
- HLF (HLF transcription factor, PAR bZIP family member)
- XK (X-linked Kx blood group antigen, Kell and VPS13A binding protein)
- GAPDH (glyceraldehyde-3-phosphate dehydrogenase)
- CCL5 (C-C motif chemokine ligand 5)
- CBLL1 (Cbl proto-oncogene like 1)
- ASRGL1 (asparaginase and isoaspartyl peptidase 1)
- STEAP1B (STEAP family member 1B)
- BATF (basic leucine zipper ATF-like transcription factor)
- TBC1D1 (TBC1 domain family member 1)
- AKAP13 (A-kinase anchoring protein 13)
- MNAT1 (MNAT1 component of CDK activating kinase)
- NUDT7 (nudix hydrolase 7)
- ITGA2 (integrin subunit alpha 2)
- C6orf15 (chromosome 6 open reading frame 15)
- CAPN10 (calpain 10)
- IREB2 (iron responsive element binding protein 2)
- C11orf71 (chromosome 11 open reading frame 71)
- BNC2 (basonuclin zinc finger protein 2)
- LDOC1 (LDOC1 regulator of NFKB signaling)
- CIZ1 (CDKN1A interacting zinc finger protein 1)
- TANC2 (tetratricopeptide repeat, ankyrin repeat and coiled-coil containing 2)
- GJB3 (gap junction protein beta 3)
- ZWILCH (zwilch kinetochore protein)
- FAXDC2 (fatty acid hydroxylase domain containing 2)
- KBTBD2 (kelch repeat and BTB domain containing 2)
- ADH5 (alcohol dehydrogenase 5 (class III), chi polypeptide)
- G6PC2 (glucose-6-phosphatase catalytic subunit 2)
- MTMR1 (myotubularin related protein 1)
- MAP3K7 (mitogen-activated protein kinase kinase kinase 7)
- BCLAF1 (BCL2 associated transcription factor 1)
- SYNGR3 (synaptogyrin 3)
- PTK2B (protein tyrosine kinase 2 beta)
- CPED1 (cadherin like and PC-esterase domain containing 1)
- KAT8 (lysine acetyltransferase 8)
- ASMT (acetylserotonin O-methyltransferase)
- DOCK5 (dedicator of cytokinesis 5)
- CRAT (carnitine O-acetyltransferase)
- GNG5 (G protein subunit gamma 5)
- CAPZA2 (capping actin protein of muscle Z-line subunit alpha 2)
- UBQLN2 (ubiquilin 2)
- CDHR1 (cadherin related family member 1)
- NAXD (NAD(P)HX dehydratase)
- CLCNKB (chloride voltage-gated channel Kb)
- TM9SF3 (transmembrane 9 superfamily member 3)
- PIGF (phosphatidylinositol glycan anchor biosynthesis class F)
- ETS2 (ETS proto-oncogene 2, transcription factor)
- BBLN (bublin coiled coil protein)
- FBXL12 (F-box and leucine rich repeat protein 12)
- ATP9A (ATPase phospholipid transporting 9A)
- OGFOD1 (2-oxoglutarate and iron dependent oxygenase domain containing 1)
- ASB4 (ankyrin repeat and SOCS box containing 4)
- CHD4 (chromodomain helicase DNA binding protein 4)
- PLS1 (plastin 1)
- MOG (myelin oligodendrocyte glycoprotein)
- SNCA (synuclein alpha)
- ARID4A (AT-rich interaction domain 4A)
- CHRDL1 (chordin like 1)
- CCDC144A (coiled-coil domain containing 144A)
- CTAG2 (cancer/testis antigen 2)
- P2RY13 (purinergic receptor P2Y13)
- DNAI2 (dynein axonemal intermediate chain 2)
- ADCY9 (adenylate cyclase 9)
- TCEA2 (transcription elongation factor A2)
- HACL2 (2-hydroxyacyl-CoA lyase 2)
- CLCN7 (Cl-/H+ antiporter 7)
- CALML3 (calmodulin like 3)
- ZXDC (ZXD family zinc finger C)
- SLC27A3 (solute carrier family 27 member 3)
- GRID2 (glutamate ionotropic receptor delta type subunit 2)
- CCL18 (C-C motif chemokine ligand 18)
- STXBP2 (syntaxin binding protein 2)
- TMEM59L (transmembrane protein 59 like)
- CEP76 (centrosomal protein 76)
- HEBP1 (heme binding protein 1)
- APOE (apolipoprotein E)
- CENPN (centromere protein N)
- ENTREP3 (endosomal transmembrane epsin interactor 3)
- IKBKB (inhibitor of nuclear factor kappa B kinase subunit beta)
- CA5BP1 (carbonic anhydrase 5B pseudogene 1)
- ADM (adrenomedullin)
- ARID4B (AT-rich interaction domain 4B)
- MALT1 (MALT1 paracaspase)
- WASHC3 (WASH complex subunit 3)
- IRS4 (insulin receptor substrate 4)
- WSB1 (WD repeat and SOCS box containing 1)
- PSMA7 (proteasome 20S subunit alpha 7)
- CEP72 (centrosomal protein 72)
- DR1 (down-regulator of transcription 1)
- CLCN4 (Cl-/H+ antiporter 4)
- ZWINT (ZW10 interacting kinetochore protein)
- IRF1 (interferon regulatory factor 1)
- URI1 (URI1 prefoldin like chaperone)
- DBT (dihydrolipoamide branched chain transacylase E2)
- COLGALT2 (collagen beta(1-O)galactosyltransferase 2)
- CTSE (cathepsin E)
- PPIL2 (peptidylprolyl isomerase like 2)
- APMAP (adipocyte plasma membrane associated protein)
- COL1A1 (collagen type I alpha 1 chain)
- HLTF (helicase like transcription factor)

Down-regulated or lower (68):
ADRB3, NOP14-AS1, IGFBP1, NUS1P3, RASGRF1, ZNF839, CDH2, DNAJB12, KLHL21, CLDN7, ZZEF1, CIB2, PDIA6, IFRD2, ZRSR2, ATF7IP, CPOX, MAPKAPK2, CD3E, PHGDH, CPNE6, HEG1, RFC5, DEPP1, DDX49,
ANK2, PRSS23, C1orf54, HADHA, PTPRJ, AGPAT4, PUM2, ICAM1, ZNF821, DERA, DPY19L2P2, RECK, EED, ERVMER34-1, SKIC2, BHMT2, HCG4B, HLA-DMA, CMA1, DDX3X, DCAF8, APOA1, ITGB5, CHMP6, ZSCAN16,
ABHD5, FN1, ZNHIT1, ZNF91, GPRC5B, IGFBP2, CTNNA1, ZNF84, POLR1HASP, ZSCAN12, ZNF83, ZNF862, EXO5, ALDH6A1, ZP2, ZYX, ZNF93, BFAR
